Neuronal Community 6 Gene Signature PMID26060301
Mus musculus, Enrichr library HDSigDB Mouse 2021

Study: PMID:26060301
Set type: gene signatures collected for Huntington's disease research
Resource: https://www.hdinhd.org/

Genes (9):
Vip, Iqgap2, Cttnbp2, Gal3st1, Svep1, Vwde, Slc22a3, Cpne2, Col11a1
